Organism: Homo sapiens
Source: Harmonizome dataset Tahoe Therapeutics Tahoe 100M Perturbation Atlas
Set type: drug perturbation
Association: gene-drug perturbation associations by differential expression of gene following drug perturbation
Measurement: gene expression by RNA-seq

Increased expression (100):
- GULP1 (GULP PTB domain containing engulfment adaptor 1)
- DDX1 (DEAD-box helicase 1)
- TRIO (trio Rho guanine nucleotide exchange factor)
- LIMCH1 (LIM and calponin homology domains 1)
- LINGO2 (leucine rich repeat and Ig domain containing 2)
- MAP1B (microtubule associated protein 1B)
- GBE1 (1,4-alpha-glucan branching enzyme 1)
- LRFN5 (leucine rich repeat and fibronectin type III domain containing 5)
- PDE3A (phosphodiesterase 3A)
- PDE4D (phosphodiesterase 4D)
- NCAM2 (neural cell adhesion molecule 2)
- ZFAND3 (zinc finger AN1-type containing 3)
- PLAT (plasminogen activator, tissue type)
- NFAT5 (nuclear factor of activated T cells 5)
- MACF1 (microtubule actin crosslinking factor 1)
- ITPRID2 (ITPR interacting domain containing 2)
- ATXN1 (ataxin 1)
- PALM2AKAP2 (PALM2 and AKAP2 fusion)
- SLIT2 (slit guidance ligand 2)
- NALF1 (NALCN channel auxiliary factor 1)
- ZBTB20 (zinc finger and BTB domain containing 20)
- DPH6 (diphthamine biosynthesis 6)
- RPTOR (regulatory associated protein of MTOR complex 1)
- BPTF (bromodomain PHD finger transcription factor)
- ATRNL1 (attractin like 1)
- PTPRK (protein tyrosine phosphatase receptor type K)
- HMGA2 (high mobility group AT-hook 2)
- LPIN1 (lipin 1)
- JMJD1C (jumonji domain containing 1C)
- RUNX1 (RUNX family transcription factor 1)
- STC1 (stanniocalcin 1)
- CEMIP (cell migration inducing hyaluronidase 1)
- EXT1 (exostosin glycosyltransferase 1)
- FLNB (filamin B)
- TRPS1 (transcriptional repressor GATA binding 1)
- TTC3 (tetratricopeptide repeat domain 3)
- DST (dystonin)
- CD36 (CD36 molecule (CD36 blood group))
- ANTXR1 (ANTXR cell adhesion molecule 1)
- PLCB1 (phospholipase C beta 1)
- NEK1 (NIMA related kinase 1)
- SYT1 (synaptotagmin 1)
- AEBP2 (AE binding protein 2)
- CTNNA1 (catenin alpha 1)
- FRMD4A (FERM domain containing 4A)
- ZNF804A (zinc finger protein 804A)
- SMAD3 (SMAD family member 3)
- SCN9A (sodium voltage-gated channel alpha subunit 9)
- HERC4 (HECT and RLD domain containing E3 ubiquitin protein ligase 4)
- REV3L (REV3 like, DNA directed polymerase zeta catalytic subunit)
- NRIP1 (nuclear receptor interacting protein 1)
- EXOC4 (exocyst complex component 4)
- PTPRE (protein tyrosine phosphatase receptor type E)
- SEPTIN9 (septin 9)
- MMAB (metabolism of cobalamin associated B)
- CARD16 (caspase recruitment domain family member 16)
- COL4A5 (collagen type IV alpha 5 chain)
- AGAP1 (ArfGAP with GTPase domain, ankyrin repeat and PH domain 1)
- PRKAR1A (protein kinase cAMP-dependent type I regulatory subunit alpha)
- CSNK1A1 (casein kinase 1 alpha 1)
- ANK3 (ankyrin 3)
- PEAK1 (pseudopodium enriched atypical kinase 1)
- BIRC6 (baculoviral IAP repeat containing 6)
- LRBA (LPS responsive beige-like anchor protein)
- ANO6 (anoctamin 6)
- SMG7 (SMG7 nonsense mediated mRNA decay factor)
- LUC7L3 (LUC7 like 3 pre-mRNA splicing factor)
- PTEN (phosphatase and tensin homolog)
- FNDC3B (fibronectin type III domain containing 3B)
- TAS2R14 (taste 2 receptor member 14)
- RABGEF1 (RAB guanine nucleotide exchange factor 1)
- CAMK1D (calcium/calmodulin dependent protein kinase ID)
- MED13L (mediator complex subunit 13L)
- AP3B1 (adaptor related protein complex 3 subunit beta 1)
- PICALM (phosphatidylinositol binding clathrin assembly protein)
- DIS3L2 (DIS3 like 3'-5' exoribonuclease 2)
- UNC5C (unc-5 netrin receptor C)
- CD55 (CD55 molecule (Cromer blood group))
- DGKH (diacylglycerol kinase eta)
- NBAS (NBAS subunit of NRZ tethering complex)
- CADM2 (cell adhesion molecule 2)
- HSPA9 (heat shock protein family A (Hsp70) member 9)
- GPC5 (glypican 5)
- BCAS3 (BCAS3 microtubule associated cell migration factor)
- ITGA1 (integrin subunit alpha 1)
- COL4A6 (collagen type IV alpha 6 chain)
- STXBP5 (syntaxin binding protein 5)
- MCL1 (MCL1 apoptosis regulator, BCL2 family member)
- NME7 (NME/NM23 family member 7)
- TNKS (tankyrase)
- SOS1 (SOS Ras/Rac guanine nucleotide exchange factor 1)
- ERCC6L2 (ERCC excision repair 6 like 2)
- ATP2B1 (ATPase plasma membrane Ca2+ transporting 1)
- TENM3 (teneurin transmembrane protein 3)
- CCNY (cyclin Y)
- TOX (thymocyte selection associated high mobility group box)
- ZNF521 (zinc finger protein 521)
- PPFIBP1 (PPFIB scaffold protein 1)
- ZNF638 (zinc finger protein 638)
- UBE2E1 (ubiquitin conjugating enzyme E2 E1)

Decreased expression (100):
- IGF2 (insulin like growth factor 2)
- GAPDH (glyceraldehyde-3-phosphate dehydrogenase)
- PTMA (prothymosin alpha)
- VCL (vinculin)
- RBMS3 (RNA binding motif single stranded interacting protein 3)
- HSP90AA1 (heat shock protein 90 alpha family class A member 1)
- RPL23 (ribosomal protein L23)
- RPL38 (ribosomal protein L38)
- RPL34 (ribosomal protein L34)
- HSP90B1 (heat shock protein 90 beta family member 1)
- TPT1 (tumor protein, translationally-controlled 1)
- EGR1 (early growth response 1)
- RPL35A (ribosomal protein L35a)
- VIM (vimentin)
- TCF7L2 (transcription factor 7 like 2)
- RPL17-C18orf32 (RPL17-C18orf32 readthrough)
- RPS6 (ribosomal protein S6)
- RPL19 (ribosomal protein L19)
- STAT1 (signal transducer and activator of transcription 1)
- NAP1L1 (nucleosome assembly protein 1 like 1)
- COL1A1 (collagen type I alpha 1 chain)
- RPS24 (ribosomal protein S24)
- LSAMP (limbic system associated membrane protein)
- COL3A1 (collagen type III alpha 1 chain)
- P4HB (prolyl 4-hydroxylase subunit beta)
- RPLP1 (ribosomal protein lateral stalk subunit P1)
- RPL26 (ribosomal protein L26)
- WDR45B (WD repeat domain 45B)
- DSCAM (DS cell adhesion molecule)
- HSPA5 (heat shock protein family A (Hsp70) member 5)
- RSL1D1 (ribosomal L1 domain containing 1)
- RPS12 (ribosomal protein S12)
- IER3 (immediate early response 3)
- TPM4 (tropomyosin 4)
- RPS19 (ribosomal protein S19)
- RPL36A (ribosomal protein L36a)
- LMNA (lamin A/C)
- RPLP0 (ribosomal protein lateral stalk subunit P0)
- HILPDA (hypoxia inducible lipid droplet associated)
- RPL37A (ribosomal protein L37a)
- KLF6 (KLF transcription factor 6)
- RPL36 (ribosomal protein L36)
- TRIB2 (tribbles pseudokinase 2)
- HIF1A (hypoxia inducible factor 1 subunit alpha)
- FNDC3A (fibronectin type III domain containing 3A)
- STK38L (serine/threonine kinase 38 like)
- RPL32 (ribosomal protein L32)
- RPS25 (ribosomal protein S25)
- HSP90AB1 (heat shock protein 90 alpha family class B member 1)
- ACTG1 (actin gamma 1)
- RPS8 (ribosomal protein S8)
- NME2 (NME/NM23 nucleoside diphosphate kinase 2)
- ASH1L (ASH1 like histone lysine methyltransferase)
- CCDC47 (coiled-coil domain containing 47)
- RPL37 (ribosomal protein L37)
- RPS27 (ribosomal protein S27)
- TPR (translocated promoter region, nuclear basket protein)
- UBR5 (ubiquitin protein ligase E3 component n-recognin 5)
- RPS2 (ribosomal protein S2)
- NUCKS1 (nuclear casein kinase and cyclin dependent kinase substrate 1)
- FNBP1 (formin binding protein 1)
- PTPRD (protein tyrosine phosphatase receptor type D)
- FAM13A (family with sequence similarity 13 member A)
- IRF2BP2 (interferon regulatory factor 2 binding protein 2)
- RPS27A (ribosomal protein S27a)
- ARID5B (AT-rich interaction domain 5B)
- LOC112694756 (uncharaterized LOC112694756)
- RPL27 (ribosomal protein L27)
- SPARC (secreted protein acidic and cysteine rich)
- NFIX (nuclear factor I X)
- S100A6 (S100 calcium binding protein A6)
- GATA3 (GATA binding protein 3)
- ZFP36L1 (ZFP36 like 1 zinc finger CCCH-type)
- TOMM20 (translocase of outer mitochondrial membrane 20)
- MEIS2 (Meis homeobox 2)
- EIF3A (eukaryotic translation initiation factor 3 subunit A)
- ZSWIM6 (zinc finger SWIM-type containing 6)
- KDM4C (lysine demethylase 4C)
- RPL35 (ribosomal protein L35)
- S100A9 (S100 calcium binding protein A9)
- RACK1 (receptor for activated C kinase 1)
- IFI6 (interferon alpha inducible protein 6)
- TPM1 (tropomyosin 1)
- IARS2 (isoleucyl-tRNA synthetase 2, mitochondrial)
- FKBP10 (FKBP prolyl isomerase 10)
- NAMPT (nicotinamide phosphoribosyltransferase)
- ERO1A (endoplasmic reticulum oxidoreductase 1 alpha)
- ANP32A (acidic nuclear phosphoprotein 32 family member A)
- NKD1 (NKD inhibitor of Wnt signaling pathway 1)
- RPL7A (ribosomal protein L7a)
- RNF150 (ring finger protein 150)
- CANX (calnexin)
- KDM4B (lysine demethylase 4B)
- TLE4 (TLE family member 4, transcriptional corepressor)
- AKAP12 (A-kinase anchoring protein 12)
- SSH2 (slingshot protein phosphatase 2)
- GSE1 (Gse1 coiled-coil protein)
- TRPA1 (transient receptor potential cation channel subfamily A member 1)
- GLCCI1 (glucocorticoid induced 1)
- RPS29 (ribosomal protein S29)

Gene set: Acetohexamide_CHP-212
Acetohexamide perturbation in CHP-212 cell line (Tahoe Therapeutics)
